Set: LJP006 BT20 3H-HG-5-88-01-1.11
Species: Homo sapiens
Database: Enrichr library LINCS L1000 Chem Pert
Set type: genes differentially expressed after treatment with a drug or compound
Resource: https://clue.io/

Up-regulated or higher (32):
- PDZK1IP1 (PDZK1 interacting protein 1)
- CD36 (CD36 molecule (CD36 blood group))
- RCBTB2 (RCC1 and BTB domain containing protein 2)
- GLUL (glutamate-ammonia ligase)
- HDGFL3 (HDGF like 3)
- MTUS1 (microtubule associated scaffold protein 1)
- DKK1 (dickkopf Wnt signaling pathway inhibitor 1)
- ALDH2 (aldehyde dehydrogenase 2 family member)
- TNFSF10 (TNF superfamily member 10)
- SLC7A7 (solute carrier family 7 member 7)
- ALDH1A1 (aldehyde dehydrogenase 1 family member A1)
- MAFB (MAF bZIP transcription factor B)
- OAT (ornithine aminotransferase)
- CYP1B1 (cytochrome P450 family 1 subfamily B member 1)
- SLC11A2 (solute carrier family 11 member 2)
- SORBS2 (sorbin and SH3 domain containing 2)
- FIS1 (fission, mitochondrial 1)
- SERPINA3 (serpin family A member 3)
- NEFL (neurofilament light chain)
- MAL (mal, T cell differentiation protein (MAL blood group))
- IKBKE (inhibitor of nuclear factor kappa B kinase subunit epsilon)
- PTX3 (pentraxin 3)
- MMP7 (matrix metallopeptidase 7)
- MUC5B (mucin 5B, oligomeric mucus/gel-forming)
- DPYD (dihydropyrimidine dehydrogenase)
- PSAP (prosaposin)
- IGFBP2 (insulin like growth factor binding protein 2)
- CHST2 (carbohydrate sulfotransferase 2)
- SULF1 (sulfatase 1)
- RARRES1 (retinoic acid receptor responder 1)
- PRKAR2B (protein kinase cAMP-dependent type II regulatory subunit beta)
- ABLIM1 (actin binding LIM protein 1)

Down-regulated or lower (17):
- AMFR (autocrine motility factor receptor)
- BHLHE40 (basic helix-loop-helix family member e40)
- CA2 (carbonic anhydrase 2)
- CXCL8 (C-X-C motif chemokine ligand 8)
- DHRS2 (dehydrogenase/reductase 2)
- GPM6B (glycoprotein M6B)
- MXRA5 (matrix remodeling associated 5)
- NKX2-2 (NK2 homeobox 2)
- ODC1 (ornithine decarboxylase 1)
- PSMD10 (proteasome 26S subunit, non-ATPase 10)
- SCG5 (secretogranin V)
- SDC1 (syndecan 1)
- SEL1L3 (SEL1L family member 3)
- SELENOW (selenoprotein W)
- SFN (stratifin)
- SLC7A11 (solute carrier family 7 member 11)
- SPP1 (secreted phosphoprotein 1)
